CPC007 A549 24H-ncgc00185684-02-10.0
Homo sapiens, Enrichr library LINCS L1000 Chem Pert

Set type: genes differentially expressed after treatment with a drug or compound
Resource: https://clue.io/

Up-regulated or higher (82):
- ABCC6 (ATP binding cassette subfamily C member 6)
- ACTL7A (actin like 7A)
- ADAM10 (ADAM metallopeptidase domain 10)
- ADCY2 (adenylate cyclase 2)
- ADH5 (alcohol dehydrogenase 5 (class III), chi polypeptide)
- ADM (adrenomedullin)
- ADRA2A (adrenoceptor alpha 2A)
- ANP32A (acidic nuclear phosphoprotein 32 family member A)
- AP2S1 (adaptor related protein complex 2 subunit sigma 1)
- APBB2 (amyloid beta precursor protein binding family B member 2)
- AQP8 (aquaporin 8)
- ARHGAP35 (Rho GTPase activating protein 35)
- ATF2 (activating transcription factor 2)
- BAIAP2 (BAR/IMD domain containing adaptor protein 2)
- BBIP1 (BBSome interacting protein 1)
- BCR (BCR activator of RhoGEF and GTPase)
- BTBD2 (BTB domain containing 2)
- C2CD5 (C2 calcium dependent domain containing 5)
- CA14 (carbonic anhydrase 14)
- CASP10 (caspase 10)
- CBLL1 (Cbl proto-oncogene like 1)
- CCL25 (C-C motif chemokine ligand 25)
- CCT8 (chaperonin containing TCP1 subunit 8)
- CD33 (CD33 molecule)
- CD40 (CD40 molecule)
- CDH3 (cadherin 3)
- CDHR1 (cadherin related family member 1)
- CEBPE (CCAAT enhancer binding protein epsilon)
- CENPM (centromere protein M)
- CHRNA9 (cholinergic receptor nicotinic alpha 9 subunit)
- COL8A1 (collagen type VIII alpha 1 chain)
- CPN2 (carboxypeptidase N subunit 2)
- CRIM1 (cysteine rich transmembrane BMP regulator 1)
- CYP2J2 (cytochrome P450 family 2 subfamily J member 2)
- CYP2W1 (cytochrome P450 family 2 subfamily W member 1)
- DENR (density regulated re-initiation and release factor)
- DHRS2 (dehydrogenase/reductase 2)
- DKFZP434A062 (uncharacterized LOC26102)
- DLGAP4 (DLG associated protein 4)
- DMWD (DM1 locus, WD repeat containing)
- DPM3 (dolichyl-phosphate mannosyltransferase subunit 3, regulatory)
- DPYD (dihydropyrimidine dehydrogenase)
- DRD2 (dopamine receptor D2)
- DYNC2LI1 (dynein cytoplasmic 2 light intermediate chain 1)
- EDEM1 (ER degradation enhancing alpha-mannosidase like protein 1)
- ENSA (endosulfine alpha)
- ERLIN1 (ER lipid raft associated 1)
- EZH1 (enhancer of zeste 1 polycomb repressive complex 2 subunit)
- FGA (fibrinogen alpha chain)
- GAL (galanin and GMAP prepropeptide)
- GAPVD1 (GTPase activating protein and VPS9 domains 1)
- GAR1 (GAR1 ribonucleoprotein)
- GJD2 (gap junction protein delta 2)
- GNAT3 (G protein subunit alpha transducin 3)
- GNG11 (G protein subunit gamma 11)
- GPX1 (glutathione peroxidase 1)
- GRID2 (glutamate ionotropic receptor delta type subunit 2)
- GZMA (granzyme A)
- H3C11 (H3 clustered histone 11)
- HDC (histidine decarboxylase)
- HEMK1 (HemK methyltransferase 1, mitochondrial release factors N(5)-glutamine)
- HHEX (hematopoietically expressed homeobox)
- HSD17B11 (hydroxysteroid 17-beta dehydrogenase 11)
- INPP4A (inositol polyphosphate-4-phosphatase type I A)
- JUN (Jun proto-oncogene, AP-1 transcription factor subunit)
- LEPR (leptin receptor)
- MYDGF (myeloid derived growth factor)
- NPAS2 (neuronal PAS domain protein 2)
- NPC1 (NPC intracellular cholesterol transporter 1)
- NPM1 (nucleophosmin 1)
- PAF1 (PAF1 component of Paf1/RNA polymerase II complex)
- PHKB (phosphorylase kinase regulatory subunit beta)
- PPARG (peroxisome proliferator activated receptor gamma)
- PTGS1 (prostaglandin-endoperoxide synthase 1)
- RBM15B (RNA binding motif protein 15B)
- RHOA (ras homolog family member A)
- RRP8 (ribosomal RNA processing 8)
- SNCA (synuclein alpha)
- THAP11 (THAP domain containing 11)
- TRIM13 (tripartite motif containing 13)
- XPNPEP2 (X-prolyl aminopeptidase 2)
- ZNF862 (zinc finger protein 862)

Down-regulated or lower (39):
- AASS (aminoadipate-semialdehyde synthase)
- ABCE1 (ATP binding cassette subfamily E member 1)
- ADAMTS7 (ADAM metallopeptidase with thrombospondin type 1 motif 7)
- ALDH9A1 (aldehyde dehydrogenase 9 family member A1)
- ALDOA (aldolase, fructose-bisphosphate A)
- ALOX5AP (arachidonate 5-lipoxygenase activating protein)
- ANGPT2 (angiopoietin 2)
- ANKRA2 (ankyrin repeat family A member 2)
- ANKRD36BP2 (ankyrin repeat domain 36B pseudogene 2)
- ARL1 (ARF like GTPase 1)
- ASB8 (ankyrin repeat and SOCS box containing 8)
- ATG3 (autophagy related 3)
- BBLN (bublin coiled coil protein)
- BBS4 (Bardet-Biedl syndrome 4)
- BRD3OS (BRD3 opposite strand)
- C2CD2 (C2 calcium dependent domain containing 2)
- CALU (calumenin)
- CASQ2 (calsequestrin 2)
- CDC14A (cell division cycle 14A)
- CDC16 (cell division cycle 16)
- CDKN2A (cyclin dependent kinase inhibitor 2A)
- CLEC1B (C-type lectin domain family 1 member B)
- DNAJC9 (DnaJ heat shock protein family (Hsp40) member C9)
- GMFB (glia maturation factor beta)
- GNAI3 (G protein subunit alpha i3)
- HSPH1 (heat shock protein family H (Hsp110) member 1)
- IL16 (interleukin 16)
- LAMA3 (laminin subunit alpha 3)
- MELK (maternal embryonic leucine zipper kinase)
- NOTCH1 (notch receptor 1)
- NRSN2 (neurensin 2)
- NRTN (neurturin)
- OXCT1 (3-oxoacid CoA-transferase 1)
- PRPF18 (pre-mRNA processing factor 18)
- PRR16 (proline rich 16)
- RARB (retinoic acid receptor beta)
- WASF3 (WASP family member 3)
- ZC2HC1C (zinc finger C2HC-type containing 1C)
- ZXDB (zinc finger X-linked duplicated B)
